# CPC016 A549 24H-n-benzylnaltrindole hydrochloride-10.0

Organism: Homo sapiens
Source: Enrichr library LINCS L1000 Chem Pert
Set type: genes differentially expressed after treatment with a drug or compound
Resource: https://clue.io/

Up-regulated or higher (68):
- PMAIP1 (phorbol-12-myristate-13-acetate-induced protein 1)
- ETV2 (ETS variant transcription factor 2)
- AP3S2 (adaptor related protein complex 3 subunit sigma 2)
- NOTCH1 (notch receptor 1)
- HOOK2 (hook microtubule tethering protein 2)
- COL4A3 (collagen type IV alpha 3 chain)
- EPHA3 (EPH receptor A3)
- DLEC1 (DLEC1 cilia and flagella associated protein)
- TATDN2 (TatD DNase domain containing 2)
- NAXD (NAD(P)HX dehydratase)
- CCL18 (C-C motif chemokine ligand 18)
- IDH2 (isocitrate dehydrogenase (NADP(+)) 2)
- ASB4 (ankyrin repeat and SOCS box containing 4)
- FOXM1 (forkhead box M1)
- BMP15 (bone morphogenetic protein 15)
- DSG2 (desmoglein 2)
- GHR (growth hormone receptor)
- BHLHE40 (basic helix-loop-helix family member e40)
- NR0B1 (nuclear receptor subfamily 0 group B member 1)
- ABL1 (ABL proto-oncogene 1, non-receptor tyrosine kinase)
- BATF (basic leucine zipper ATF-like transcription factor)
- ALDH3A2 (aldehyde dehydrogenase 3 family member A2)
- ARHGAP28 (Rho GTPase activating protein 28)
- AGL (amylo-alpha-1,6-glucosidase and 4-alpha-glucanotransferase)
- CFAP45 (cilia and flagella associated protein 45)
- CLDN7 (claudin 7)
- BCAT2 (branched chain amino acid transaminase 2)
- CHRDL1 (chordin like 1)
- CDC20 (cell division cycle 20)
- NOS3 (nitric oxide synthase 3)
- FRZB (frizzled related protein)
- CREBBP (CREB binding lysine acetyltransferase)
- DHRS12 (dehydrogenase/reductase 12)
- CYSLTR2 (cysteinyl leukotriene receptor 2)
- AOX1 (aldehyde oxidase 1)
- KIAA0753 (KIAA0753)
- HUS1 (HUS1 checkpoint clamp component)
- CREBZF (CREB/ATF bZIP transcription factor)
- CIZ1 (CDKN1A interacting zinc finger protein 1)
- DR1 (down-regulator of transcription 1)
- MSH6 (mutS homolog 6)
- NR0B2 (nuclear receptor subfamily 0 group B member 2)
- CDK4 (cyclin dependent kinase 4)
- ZNF586 (zinc finger protein 586)
- IL16 (interleukin 16)
- ATXN7L1 (ataxin 7 like 1)
- CLPX (caseinolytic mitochondrial matrix peptidase chaperone subunit X)
- HLTF (helicase like transcription factor)
- DTL (denticleless E3 ubiquitin protein ligase adapter)
- STK10 (serine/threonine kinase 10)
- CORO1A (coronin 1A)
- BRD3OS (BRD3 opposite strand)
- DICER1 (dicer 1, ribonuclease III)
- LSM14A (LSM14A mRNA processing body assembly factor)
- CLEC16A (C-type lectin domain containing 16A)
- ATN1 (atrophin 1)
- ADRA1A (adrenoceptor alpha 1A)
- APBB2 (amyloid beta precursor protein binding family B member 2)
- CA12 (carbonic anhydrase 12)
- CGREF1 (cell growth regulator with EF-hand domain 1)
- SLC35A3 (solute carrier family 35 member A3)
- CASQ2 (calsequestrin 2)
- CLTA (clathrin light chain A)
- DCAF6 (DDB1 and CUL4 associated factor 6)
- CD33 (CD33 molecule)
- AMOT (angiomotin)
- CTRB2 (chymotrypsinogen B2)
- GAR1 (GAR1 ribonucleoprotein)

Down-regulated or lower (19):
ASGR1 BIRC3 CACNA1I CEP290 CHD7 DCSTAMP EPS8L2 GRM5 IARS2 IDH3A IFNGR1 IL12A KRT5 MAPK13 P2RY14 P2RY2 RBCK1 SLC22A1 SPEN
